Organism: Homo sapiens
Source: Harmonizome dataset CMAP Signatures of Differentially Expressed Genes for Small Molecules
Set type: small molecule perturbation
Association: gene-small molecule associations by differential expression of gene following small molecule perturbation
Measurement: gene expression by microarray

Increased expression (100):
A4GNT ACKR1 ADAMTS13 ADISSP ADORA1 AHNAK ALDH1A3 APAF1 APBA3 APOE ATAT1 B9D1 BGN BMP10 BTN3A1 C3orf52 CD80 CDK10 CTIF CXCR3 CYP2A6 CYP3A5 CYP4F2 DENND2A DSPP
DTX2 EPHB1 ETV7 FKBP8 FLJ11292 FYB1 GAP43 GDAP1L1 GJA9 GRIP2 HEG1 HLCS HOXA10 HSD3B1 IL1R1 IQSEC1 ISG20 KIDINS220 KLRG1 KRT85 KSR1 MAML3 MERTK MFAP3L MIR9-1HG
MOB3B MT1G MTARC1 NDRG2 NOVA2 NTN1 NUP188 PDE4C PFKFB4 PGBD5 PHF20L1 PID1 PLSCR3 PML POU2F2 PPP1R14D PROS1 PTGDS PTPRF PTPRN2 REEP2 SEZ6L SIPA1L1 SLAMF7 SLC12A5
SLC24A2 SLC25A23 SLC48A1 SLN SNAPC2 SOX9 SPANXC SPRR1B SPTA1 SRPK2 TAF1 TAT TCN1 TEX15 TGFB1I1 THPO TLN2 TMPRSS15 TNFRSF11A TNFRSF9 TPSG1 VPREB3 YOD1 ZNF518A ZNF609

Decreased expression (100):
SREBF1, CD9, XYLT2, GLCE, KCNS1, LRCH1, MYBL1, IFI6, ZNF254, SGCE, EXOSC1, PKIG, RPL10L, CAPN15, GMEB1, USP6NL, MTHFSD, SAMD9, COQ6, TLR8, CD37, ANKRD13C-DT, ZNF668, BGLAP, GK3,
SLC35F6, ABCC6, TAF15, SIDT1, MTHFS, SLC38A12, C14orf93, LINC00597, ZNF304, IL11RA, MVD, RTL10, ZNF76, SP1, LRFN4, ABCA7, SPINT1, LZTS3, GPRIN2, PENK, MRTFB, ASGR2, MXD3, PRAMEF11, GNL3LP1,
TNFSF9, ZNF675, HERC3, DOCK4, RNF126P1, ZNF528, ZBED1, DYRK3, DGAT1, PADI1, H1-6, NIPAL2, BPI, TRIM26, STAG3L4, MAPK3, ZNF667, EPHA4, SLC5A5, GSTCD, FOSB, ACOX2, TESK1, RPL13P5, EPHX1,
PCDHGA10, ERCC2, VSIG10, SIK1, ADGRG2, SPATA20, TAGLN, SLC35E3, TRAPPC14, VPS33A, PLCB3, PLTP, ZNF16, RNF121, PIGH, TRAF1, BATF, IFIT2, IL1RAPL2, PLP1, SBNO2, IGLL3P, PGPEP1, RUSC2, ARHGAP10

Gene set: bromopride-2182
